Gene set: Tipiracil
Species: Homo sapiens
Database: Enrichr library LINCS L1000 Chem Pert Consensus Sigs
Set type: genes differentially expressed after treatment with a drug or compound
Resource: https://maayanlab.cloud/sigcom-lincs/#/Download

Up-regulated or higher (247):
DDX39A, HAUS3, PCNA, OIP5, CXCL1, EMP3, BAG2, NVL, SSR1, TBC1D9, PSMD8, GJA1, EVA1B, C1QA, RECQL, CXCL13, CXCL9, MMP11, CCNB2, CENPX, ABHD3, PLK1, RPL39L, RPA3, GPRC5C,
TGFB1, TMX1, MOB4, DBF4, FASTKD3, CYC1, DCK, CXCL10, ALOX5, EXOSC8, NUSAP1, COL10A1, COX7A1, PRKAR2B, ATF1, CD36, DEF8, LOXL2, MAZ, SDC2, TCF4, TEFM, VCAM1, DTYMK, NAV3,
MPHOSPH6, LYZ, SERPINF1, MDK, AXL, EXOSC4, UGCG, DYNLT1, CD55, ZNF217, PFDN4, ADSL, LYPLA1, GNA11, RCHY1, TXNDC9, HOXB6, SMARCD3, ECT2, COL6A2, HSD17B7, PIP, AKR1C2, RALGPS2, CDH11,
SAC3D1, RIN2, SMC1A, CNPY3, VPS72, PRDX2, NSL1, TIMM9, EIF1AX, HSD17B2, SCAND1, MCM5, RANBP1, ZNF395, SLC20A1, TMEM204, PBK, PHTF2, MAGEA1, RBX1, RAD1, HSPA8, MRPS2, COPE, ADI1,
GTF3A, CCNE2, CXCL11, RACGAP1, TFRC, TFR2, SLCO4A1, SNAP29, MRPL58, EXO1, NUP85, GOLT1B, AK1, ECI2, SPC25, AKR1C1, EVI2A, GINS2, PRPF4, LSM5, PRIM1, FKBP14, MRPL9, SLC12A7, PAXIP1,
POLR3K, FASN, BID, RUVBL1, MRPL12, MRTO4, CXCL14, MRPS7, TYMS, FBN2, RGCC, COL4A2, DDX56, PPARG, MAEA, TGFBI, HOXC6, INHBB, TRPS1, TACC3, CASP8, POP7, MRPS12, CDC45, PSMB5,
COMP, CDKN3, ANGPTL2, SNRPB, MRPL2, MCM6, TMEM267, CCDC86, COL5A1, NAT1, ITGAE, CBR3, GREM1, CDCA3, NCAPG, OSBPL3, DEGS1, FUT1, SAR1B, TMEM165, PIEZO1, ELK3, NXN, HOXC10, CALML5,
NNMT, RAD51AP1, SPON2, COL15A1, EGLN3, IKZF1, TGFB3, SLC4A2, DCTPP1, ARHGAP29, TRAPPC2L, MGAT2, CKS2, PEG10, CLGN, MMP2, ZBTB18, COMMD3, PRR4, UFD1, FBXO28, CHAC1, NID2, PTGER3, MRPL13,
BRMS1, SRM, SLC35F2, HOXB2, CILP, CYTL1, POLE2, CNIH4, MAD2L1, CKAP2, ABCG1, ABCC4, THAP7, CA2, CXCL2, MYBPC1, KIF14, TIMM13, MRPS15, THAP11, SLC7A8, IL32, UTP11, OSBPL8, RTN2,
KRT18, AURKB, SKP2, S100A2, FADS2, EPHA3, ALG5, TPSB2, SNRNP25, TIPIN, GTSE1, DSE, CCL20, PDGFC, CENPT, CLEC2B, NUP54, CCL2, SNAI2, TPSAB1, COPS4, PCLAF

Down-regulated or lower (246):
EPCAM, ACTG2, CLIC3, FOSB, SELL, GNAI1, CSDE1, TENT5A, PEG3, RNF167, METRN, NPR3, SLC22A3, AOC1, PLPP3, DIRAS3, ABCB1, YWHAZ, PNMA2, CRYBG1, PCSK1N, ADA2, CLIC4, KLF6, EIF1AY,
ADAMTS1, OLFM4, MAFF, CAPN3, NR1I2, ARHGAP32, NT5E, MPDZ, HPD, TOMM20, TKT, STK38L, KRT19, ALDH6A1, ALCAM, CYP2E1, PDE8B, PELI2, TNFAIP3, SYBU, HDAC6, NFASC, IRS2, SOX10, EGR1,
GPNMB, SMARCA2, DDX3Y, ZFP36, TSPAN7, HIBCH, IFITM1, SPINT2, KRT15, ITM2C, CEACAM5, CPS1, PSMD2, MMP12, GABRP, HERC5, IER2, ATF3, DMD, DDIT4, NCAM1, BMP7, DAAM1, FABP7, NEBL,
ZFAND5, TOX, BCL6, SORL1, TFPI, ABLIM1, WEE1, KIF5C, WLS, SAT1, FAXDC2, PODXL, ENPP4, LYN, SRSF5, MT1X, AOX1, CLDN7, PROM1, KDM3A, PDIA3, GM2A, MYH11, EGR2, FCN1,
PAQR6, SPINK4, IFI16, MT2A, SCPEP1, ADD3, CEACAM6, PTGER4, CELSR2, IGFBP6, DUSP2, PPP2R2B, SLC2A3, USP9Y, SPAG16, NAV2, IFI27, CORO1A, JUN, CSRP1, B4GALT4, TACSTD2, CAMP, FMO2, TMBIM6,
DIO1, TF, DIAPH2, CDH2, PRKCH, ALDH5A1, ITGA7, PLP1, TBX2, GRN, ID4, MAOA, SERPINB2, DUSP1, CAPG, LY75, FCGBP, CXADR, RBP1, LEFTY1, ADH1B, CDH3, ANXA1, GNAS, TUBA1A,
PLEKHB1, AREG, NDRG2, SERINC3, SLPI, MT1HL1, NRCAM, ATP1A1, MT1G, GALNT3, FOS, NR4A1, KDM5A, BTG2, TARBP1, SMAGP, SORBS2, SLC1A1, FAM171A1, SERPINA3, CD200, SORBS1, USP14, CES1, SYT11,
PLBD1, AGTPBP1, RIPK2, HSP90B1, SLC67A1, ABAT, CHRDL1, MT1H, TDRD7, MTMR11, VAV3, GABARAPL1, ANXA3, DLK1, TACC1, SPTBN1, AKAP12, SCN3A, SPINK2, COG7, ASCL1, RAD23B, COBL, MARCKS, PLSCR4,
MUC2, FXYD6, GALNT12, SAP18, LTA4H, MAT2A, FBXO11, LAMP3, DDX42, PBX1, ACVR1B, PSIP1, FOLR1, CTNNA2, SIPA1L1, CHI3L1, VCL, KLF4, CRABP1, PRKCQ, LGMN, EGR4, SULT1A1, CYFIP2, BAALC,
NDRG1, CDH1, DNTT, AK4, SYNE2, GREB1, GPM6B, FHL1, PACSIN3, DDAH2, KDM5D, CDKN1A, LGR5, TPD52L1, AGR2, ADAM10, DNAJB1, PRUNE2, ZBTB10, DENND2D, PADI2
